# LJP009 HEPG2 24H-rondual-kinase-inhibitor-10

Organism: Homo sapiens
Source: Enrichr library LINCS L1000 Chem Pert
Set type: genes differentially expressed after treatment with a drug or compound
Resource: https://clue.io/

Up-regulated or higher (28):
- ACAA1 (acetyl-CoA acyltransferase 1)
- ADGRG6 (adhesion G protein-coupled receptor G6)
- ALCAM (activated leukocyte cell adhesion molecule)
- AQP3 (aquaporin 3 (Gill blood group))
- CBS (cystathionine beta-synthase)
- CLGN (calmegin)
- CSGALNACT1 (chondroitin sulfate N-acetylgalactosaminyltransferase 1)
- CYP1B1 (cytochrome P450 family 1 subfamily B member 1)
- DNAJC12 (DnaJ heat shock protein family (Hsp40) member C12)
- FLRT3 (fibronectin leucine rich transmembrane protein 3)
- FOLR1 (folate receptor alpha)
- HOXD1 (homeobox D1)
- KRT7 (keratin 7)
- MAMLD1 (mastermind like domain containing 1)
- NKX3-1 (NK3 homeobox 1)
- NRIP1 (nuclear receptor interacting protein 1)
- OAT (ornithine aminotransferase)
- PDE4B (phosphodiesterase 4B)
- PLA2G4A (phospholipase A2 group IVA)
- PNKP (polynucleotide kinase 3'-phosphatase)
- SERPINA3 (serpin family A member 3)
- SLC26A2 (solute carrier family 26 member 2)
- SLC5A6 (solute carrier family 5 member 6)
- SRSF11 (serine and arginine rich splicing factor 11)
- TACSTD2 (tumor associated calcium signal transducer 2)
- TRA2A (transformer 2 alpha homolog)
- TSPYL5 (TSPY like 5)
- WNK1 (WNK lysine deficient protein kinase 1)

Down-regulated or lower (43):
VDAC1 ITGB1BP1 RTN2 NRN1 THBS2 F3 HCAR3 MAFF ANXA4 CCT2 CA12 PRSS3 IPO13 DHX9 TGFBI HOPX TCF4 COL1A1 HMGB1 PGK1 LOX HOXB2 RGS5 PKM FABP5
YWHAZ SPARC ANGPTL4 TWF1 EMP1 COL1A2 CXCL8 LOXL2 ATP6V1D COL6A3 TSPAN5 TRD LGALS4 CD44 SERPINE1 TRDV3 BASP1 SCG5
